Organism: Homo sapiens
Source: Enrichr library LINCS L1000 Chem Pert
Set type: genes differentially expressed after treatment with a drug or compound
Resource: https://clue.io/

Up-regulated or higher (11):
- AREG (amphiregulin)
- CD44 (CD44 molecule (IN blood group))
- CDCP1 (CUB domain containing protein 1)
- DDX10 (DEAD-box helicase 10)
- DUSP4 (dual specificity phosphatase 4)
- IGFBP7 (insulin like growth factor binding protein 7)
- RARRES1 (retinoic acid receptor responder 1)
- RGS2 (regulator of G protein signaling 2)
- SPATS2L (spermatogenesis associated serine rich 2 like)
- TFPI (tissue factor pathway inhibitor)
- TGM2 (transglutaminase 2)

Down-regulated or lower (7):
- CHI3L1 (chitinase 3 like 1)
- HMOX1 (heme oxygenase 1)
- PEG10 (paternally expressed 10)
- RETREG1 (reticulophagy regulator 1)
- TMT1A (thiol methyltransferase 1A)
- TP63 (tumor protein p63)
- ZNF586 (zinc finger protein 586)

Set: LJP009 A549 24H-GDC-0879-0.37
